Gene list: noscapine-7204
Species: Homo sapiens
Database: Harmonizome dataset CMAP Signatures of Differentially Expressed Genes for Small Molecules
Set type: small molecule perturbation
Association: gene-small molecule associations by differential expression of gene following small molecule perturbation
Measurement: gene expression by microarray

Increased expression (99):
- ADAMTS13 (ADAM metallopeptidase with thrombospondin type 1 motif 13)
- ADGRE1 (adhesion G protein-coupled receptor E1)
- APBB2 (amyloid beta precursor protein binding family B member 2)
- ARRB1 (arrestin beta 1)
- ARVCF (ARVCF delta catenin family member)
- ASAP3 (ArfGAP with SH3 domain, ankyrin repeat and PH domain 3)
- BAG4 (BAG cochaperone 4)
- BBS9 (Bardet-Biedl syndrome 9)
- CA11 (carbonic anhydrase 11 (inactive))
- CCND2 (cyclin D2)
- CD40 (CD40 molecule)
- CD82 (CD82 molecule)
- CDKAL1 (CDKAL1 threonylcarbamoyladenosine tRNA methylthiotransferase)
- CHGA (chromogranin A)
- CHM (CHM Rab escort protein)
- CLPS (colipase)
- COL10A1 (collagen type X alpha 1 chain)
- CYSLTR1 (cysteinyl leukotriene receptor 1)
- DCAF1 (DDB1 and CUL4 associated factor 1)
- DDX6 (DEAD-box helicase 6)
- DNALI1 (dynein axonemal light intermediate chain 1)
- DNASE1L2 (deoxyribonuclease 1 like 2)
- DOK4 (docking protein 4)
- DOT1L (DOT1 like histone lysine methyltransferase)
- DTNB (dystrobrevin beta)
- DUSP1 (dual specificity phosphatase 1)
- DYSF (dysferlin)
- ELOVL2 (ELOVL fatty acid elongase 2)
- EPYC (epiphycan)
- F5 (coagulation factor V)
- FCMR (Fc mu receptor)
- FMOD (fibromodulin)
- FYB1 (FYN binding protein 1)
- GAL (galanin and GMAP prepropeptide)
- GAS7 (growth arrest specific 7)
- GIPR (gastric inhibitory polypeptide receptor)
- GJB3 (gap junction protein beta 3)
- GPC1 (glypican 1)
- GPD2 (glycerol-3-phosphate dehydrogenase 2)
- GRIN2A (glutamate ionotropic receptor NMDA type subunit 2A)
- GRM8 (glutamate metabotropic receptor 8)
- HFE (homeostatic iron regulator)
- HLA-DMB (major histocompatibility complex, class II, DM beta)
- HSPB7 (heat shock protein family B (small) member 7)
- HTR1E (5-hydroxytryptamine receptor 1E)
- IKZF1 (IKAROS family zinc finger 1)
- IL16 (interleukin 16)
- KCNA5 (potassium voltage-gated channel subfamily A member 5)
- KCNJ15 (potassium inwardly rectifying channel subfamily J member 15)
- KITLG (KIT ligand)
- LDLRAD4 (low density lipoprotein receptor class A domain containing 4)
- LIG4 (DNA ligase 4)
- LIME1 (Lck interacting transmembrane adaptor 1)
- LOC100127972
- MAF (MAF bZIP transcription factor)
- MARK4 (microtubule affinity regulating kinase 4)
- MYL4 (myosin light chain 4)
- MYLK (myosin light chain kinase)
- NCOR2 (nuclear receptor corepressor 2)
- NEB (nebulin)
- NECAB2 (N-terminal EF-hand calcium binding protein 2)
- NFKBIB (NFKB inhibitor beta)
- NFX1 (nuclear transcription factor, X-box binding 1)
- NIPAL2 (NIPA like domain containing 2)
- NOX1 (NADPH oxidase 1)
- OGA (O-GlcNAcase)
- PCDH12 (protocadherin 12)
- PCM1 (pericentriolar material 1)
- PIP5K1A (phosphatidylinositol-4-phosphate 5-kinase type 1 alpha)
- PITPNM1 (phosphatidylinositol transfer protein membrane associated 1)
- PLEKHO2 (pleckstrin homology domain containing O2)
- PLPP3 (phospholipid phosphatase 3)
- PPIL2 (peptidylprolyl isomerase like 2)
- PTPRCAP (protein tyrosine phosphatase receptor type C associated protein)
- RCHY1 (ring finger and CHY zinc finger domain containing 1)
- RPAP1 (RNA polymerase II associated protein 1)
- RPS14 (ribosomal protein S14)
- SBNO2 (strawberry notch homolog 2)
- SCARB2 (scavenger receptor class B member 2)
- SERHL2 (serine hydrolase like 2)
- SFRP5 (secreted frizzled related protein 5)
- SH3GL3 (SH3 domain containing GRB2 like 3, endophilin A3)
- SIT1 (signaling threshold regulating transmembrane adaptor 1)
- SLC12A6 (solute carrier family 12 member 6)
- SLC16A3 (solute carrier family 16 member 3)
- SLIT2 (slit guidance ligand 2)
- SMC1A (structural maintenance of chromosomes 1A)
- SPEG (striated muscle enriched protein kinase)
- TAPBP (TAP binding protein)
- TMOD2 (tropomodulin 2)
- TTBK2 (tau tubulin kinase 2)
- TTC28 (tetratricopeptide repeat domain 28)
- USP34 (ubiquitin specific peptidase 34)
- ZER1 (zyg-11 related cell cycle regulator)
- ZNF304 (zinc finger protein 304)
- ZNF37BP (zinc finger protein 37B, pseudogene)
- ZNF510 (zinc finger protein 510)
- ZNF93 (zinc finger protein 93)
- ZZEF1 (zinc finger ZZ-type and EF-hand domain containing 1)

Decreased expression (98):
DENND4A BRAF TRMU NACA2 USP18 ERMAP MBTD1 VWA1 OBI1 SLC9A1 RNF25 IRAK4 CNNM4 JADE3 SIGIRR TM7SF3 POLE PDE12 ELOVL4 CIC CCNO THBS3 BAP1 LOC257152 LRIG1
ZNF205 LOC100287590 VGF PPT2 MRPL52 DYNC2H1 MINDY3 C1orf159 TMUB2 MAN2B1 OAS3 SLC12A9 CAMKMT EDEM2 DBN1 SHPK ATP13A2 ZNF778 ZNF623 PTK6 HLA-DRB1 CLDN4 ZNF675 UBQLN4 KPTN
ENTPD7 FOXC1 PYGB PRRG1 LGMN SUN2 METTL2B ZKSCAN3 DDX43 MGAT1 BCORL1 RCBTB1 CENPQ KRT13 MAPK12 PTPRU SAV1 NBEAL2 BBS10 NRBF2 GAB2 PTBP2 NABP2 CEP131 NDEL1
ROM1 STX5 ZNF492 MUM1 UAP1L1 NOTCH1 RAD54L2 ZC3H12A RAC3 C6orf47 SLC17A5 S100A4 GAN NECAP2 ZFYVE16 SEMA4D SLC35C1 LHX6 TRPM4 UROS CCDC85C FAM114A2 DSCAM
